Hnrnpk Knock Ewing Line GSE60890 1
Homo sapiens, Enrichr library RNAseq Automatic GEO Signatures Human

Study: GSE60890
Set type: genes differentially expressed between conditions of a GEO RNA-seq study

Up-regulated or higher (250):
A2M, AC006116.27, AC018804.6, AC073135.3, AC096949.1, ADAMTS4, ADAP1, ADCK1, AKAP8L, ALDH1A2, AMMECR1L, ARAP3, ARHGAP31, ARHGEF3, ARID5B, ATF3, ATP1A1, ATP1B1, ATP1B2, ATP8B1, AXIN2, BAIAP2, BAMBI, BCAS1, BEST1,
BHLHE41, BLOC1S2, BTG1, C11orf96, C1orf198, C1orf52, C3AR1, CARD16, CASP1, CASZ1, CCDC12, CDC42EP3, CDKN1A, CDR2, CFAP45, CFAP53, CH17-64J14.4, CH507-9B2.4, CLCN2, CMYA5, CPA2, CREB5, CTSL, CXCL8, CYP1B1,
DDIT3, DIRAS3, DNAI3, DNM3, DRAM1, DRAXIN, DUSP4, DUSP5, DUSP6, DYNLL2, EEF1G, EHD4, ELL2, EMP1, ENC1, EPHA2, ERCC3, ERRFI1, ETV3, FHDC1, FHL2, FILIP1L, FKBP9P1, FLOT1, FOSL2,
FREM1, FRG2FP, FRY, GADD45A, GADD45B, GAP43, GAREM1, GCOM1, GNGT1, GS1-259H13.13, H2BC19P, HBEGF, HIRIP3, HIVEP1, HIVEP2, HOMER1, ICAM1, IER3, IER5, IGF2, IGFBP5, IGFN1, IL1B, IL20RB, IL33,
IL7R, IRAG1, ITGB8, ITPRIP, KCNB2, KRT8, LAMA2, LAMA3, LAMB3, LARP6, LEF1, LINC01347, LMO4, LONRF2, MAML2, MAP3K5, MBD3L3, MBD3L4, MBD3L5, MCF2, MCOLN3, MEAF6, MLF1, MMP10, MRPS6,
MT1G, MTATP6P1, MTF1, MTND2P28, MUC7, MYBL1, MYCL, MYCN, MYH15, MYH3, MYO16, MYPN, NEDD8-MDP1, NOVA1, NPPC, NPTN, NPTX2, NRG1, NRL, NTMT1, OSBPL2, OVGP1, PAG1, PARD3B, PARM1,
PCDH20, PCOLCE2, PHLDA1, PIGP, PIPOX, PLCB4, PLEKHA4, POLR1C, POP1, PPIH, PPP1R10, PPP1R13B, PPP1R15A, PRDM15, PRL, PSMC1P1, PTPRE, PXN, RAPGEF3, RAPGEF5, RGL1, RGS16, RIMBP3C, RNASET2, RNF181,
RP11-1280N14.3, RP11-159D12.5, RP11-371A22.1, RP11-49K24.6, RP11-598P20.5, RP11-641D5.1, RP11-777B9.5, RP4-613B23.5, RPL24, RPL35A, RPL6, RPS15A, RPS7, RUNX2, SCNN1G, SDR9C7, SELPLG, SERPINB8, SERPINE2, SERTAD1, SGK1, SH2B3, SHROOM4, SHTN1, SIK1,
SIPA1L2, SLC2A3, SLC3A2, SLC7A11, SLIT2, SLX4IP, SNHG32, SNIP1, SNURF, SPOCD1, SPRY1, SPRY2, ST6GAL1, SYNPO, SYT1, TATDN2P2, TBX19, TERF2, TEX26, TFPI2, TGFBR2, TIGAR, TIMP1, TIMP3, TLE4,
TMED7-TICAM2, TMTC2, TNFAIP2, TNFAIP3, TOX, TP63, TPM2, TPST1, TRAC, TRGC1, TRIB1, TSPYL2, TWIST1, TWNK, TXNDC12, UBXN1, VASN, VASP, WI2-1896O14.1, ZBTB18, ZC3H6, ZNF408, ZNF410, ZNF610, ZNF778

Down-regulated or lower (250):
ABCB10, AC007906.1, ACAT2, ADAM22, ALG10B, AMER1, ANKRD26, ANKRD26P3, AP1AR, ARB2A, ARV1, ASH2L, ATL1, ATMIN, ATP5IF1, BBS10, BEND3P1, C18orf54, C4orf46, C5orf24, C7orf25, CAAP1, CAPN2, CARM1, CCDC88A,
CCNG1, CDC50A, CDCA7, CELSR2, CH507-9B2.3, CHD3, CHML, CLDN12, CMIP, CMTM3, CNDP2, CRMP1, CSE1L, CTD-2021K4.1, CTD-2369P2.12, CTD-2561J22.2, CTXN1, CYP51A1, DAPP1, DCAKD, DESI1, DHFR, DHFR2, DIS3L, DPYSL2,
DYNC2H1, DYNLT2B, EEF1B2, EID1, EIF4EBP2, ELOVL5, ELOVL6, EPDR1, EPM2AIP1, ERCC4, ERV3-1, EYA3, FAM156B, FANCL, FBRSL1, FBXW11, FDFT1, FDXR, FSIP2, G2E3, GCSH, GDF11, GNPDA1, GON7, GSTA4,
GTF2H2, HDAC6, HMGCS1, HNRNPK, HOOK3, HPS3, HSBP1, HSD17B7, HSDL2, HTATSF1P2, IDH1, IDI1, IFI27, IFT88, IMPA2, IMPACT, INSIG1, ISY1-RAB43, ITPR3, JRKL, KCTD20, KIF27, KLHDC2, KLHL12, KLHL23,
KRAS, KYAT3, LGR5, LIAT1, LNX2, LPCAT3, LRP8, LRRC34, LRRC40, LRRCC1, LSS, LTBP4, LYRM7, MANEA, MAP1A, MAP1B, MAP2K6, MAPK9, MBLAC2, MBNL3, MBTPS2, MCCC1, MCCC2, MEX3A, MFN1,
MICU2, MIMS2, MLLT11, MORC4, MPLKIP, MRI1, MRM3, MSMO1, MTERF2, NANP, NCAPG2, NEFL, NNT, NQO2, NREP, NT5C3B, NUDT11, OR2A1, OXCT1, PABIR2, PACS1, PCDHA10, PCDHA2, PCDHB6, PCSK9,
PDPN, PFN2, PIGM, PITPNA, PLA2G12A, PLPP6, PNMA2, POU4F1, PPIB, PPIP5K2, PPM1L, PPP1CC, PPP1R1A, PPP2R1B, PRAC1, PRIMPOL, PRXL2A, PSMD14, PTGER3, QRFPR, RAB2A, RAB3D, RAB8A, RABL2B, RAD51C,
RCN2, RHOBTB3, RHOQ, RNF138, RP11-325E14.5, RP11-460E7.8, RP11-613M10.8, RP11-697E2.9, RP3-403A15.5, RPLP1P11, RPS12P20, RWDD2B, SCAMP4, SCD, SCX, SDHAF3, SEPTIN10, SERPINB6, SH3BGRL2, SH3PXD2B, SHLD2, SLC16A7, SLC35A3, SLC35B3, SLC39A6,
SNN, SPTBN2, SQLE, SREBF2, SSPN, STARD4, STEAP2, STMN3, STMP1, STX2, SULT1E1, SYNJ2BP, TBC1D24, TBC1D31, TEAD2, TECTA, THRA, TLE5, TMEM106B, TMEM123, TMEM181, TMEM218, TMEM230, TMEM97, TOP2A,
TPGS2, TPX2, TRMT9B, TST, TTLL7, TUBB3, UROS, VAMP2, VANGL1, WASHC4, WASHC5, WDR77, XKR4, YTHDC2, ZBED6, ZBED8, ZBTB33, ZDHHC17, ZFP62, ZFYVE16, ZNF25, ZNF33B, ZNF587B, ZNF594, ZNF655
